# Gene Expression Profiling Angiosarcoma GSE163359 1

Organism: Homo sapiens
Source: Enrichr library RNAseq Automatic GEO Signatures Human
Set type: genes differentially expressed between conditions of a GEO RNA-seq study

Up-regulated or higher (249):
ABCA4, AC027612.6, AC073621.2, AC108463.2, AC108938.5, ACOT9, ADAM19, ADAMTS14, ADAMTS4, ADAMTS7, ADGRA2, AFAP1L1, AGPAT5, AL589743.1, ANGPT2, APOLD1, ARAP3, ARHGDIA, ARHGEF7, ARL10, ARL5B, ASAP2, ATAD3A, BAGE2, BCAR1,
BCAT1, BCL6B, BMS1P22, CALD1, CAMSAP2, CBARP, CCT5, CDC45, CDH5, CDR2L, CDYL2, CENPK, CENPO, CFAP161, CFL1, CH17-13I23.3, CHD7, CHRNA1, CLDN5, CNN3, CNRIP1, CPT1C, CREB5, CREM, CSGALNACT1,
CTD-2116N17.1, CTHRC1, CTTN, DAPK3, DBN1, DDX11L5, DDX21, DGKH, DIAPH3, DIPK2B, DLGAP4, DOCK6, DUXAP8, DUXAP9, DYSF, ECSCR, ELAPOR2, ELK3, ETS1, F2RL3, FANCI, FBXL7, FHL3, FILIP1, FKBP10,
FKBP1A, FLT4, FMNL3, FOXD1, FOXM1, FRMD8, FSCN1, FSD1, GGH, GGT5, GJA1, GNG11, GPAA1P1, GPAA1P2, GPR3, GPRC5B, GRAP, GRAPL, GRIN2D, GRPEL2, GYPC, HDGF, HMHB1, HOMER3, HOXB9,
HYCC1, INO80C, INPP4B, IPO11, ISG20L2, ITGA5, ITGA9, JCAD, KDR, KIF23, KIF26B, KIF3C, KIF4A, KLHL4, KLHL5, KPNA2, LA16C-60H5.7, LAMB1, LAMC1, LIMK2, LIMS3, LIMS4, LMBR1, LOX, MAGED4,
MAP1B, MAP4K4, MAPK12, MAPK6P3, MARCKS, MARCKSL1, MCM10, MCM6, MEF2C, MEX3A, MEX3B, MIB1, MICAL2, MIF, MMP14, MMP16, MSANTD3-TMEFF1, MYCT1, N4BP3, NAV1, NBPF15, NCAPG2, NHSL2, NID1, NID2,
NOL4L, NRAS, P3H1, PALD1, PCDH12, PES1, PFKP, PGAP4, PIEZO2, PITPNB, PKN1, PLEKHA8, PLEKHG2, PNP, PODXL, POGLUT2, PPM1F, PPP1R16B, PPP4R1L, PRAG1, PRC1, PRKDC, PRR11, PRRG1, PXDN,
RAD51AP1, RALB, RAPGEF5, RASGRF2, RASGRP3, RFX8, RHOJ, RNF2, RP11-1223D19.1, RP11-178C3.8, RP11-322E11.6, RP11-382A20.3, RP11-564C24.1, RP11-864I4.1, RPL29P19, RPP25, RSU1, S100A16, SAMD14, SCAMP5, SCHIP1, SERPINH1, SH3GL1, SH3TC1, SHC1,
SHISAL1, SHMT2, SLC39A14, SLC41A1, SLC4A7, SLC5A10, SMAD1, SMARCB1, SMIM12, SMTN, SMYD2, SNAI2, SOX18, SPRTN, STEAP1B, SULF2, SUV39H2, TBXA2R, TCF4, TGFB1I1, THY1, TIE1, TIPE1, TLNRD1, TMEFF1,
TMEM65, TMOD2, TNFRSF10B, TNPO1, TOX2, TP53I11, TPD52L2, TRIB3, TRIM24, TSPAN18, TUBA5P, TUBB3, TUBG1, UNC5B, WASF1, YWHAH, ZEB1, ZFPM2, ZIC1, ZIC4, ZNF286A, ZNF695, ZNF730, ZWILCH

Down-regulated or lower (250):
RNASEL, ADORA1, ZNF302, GNAZ, HHAT, CAPN6, OR7E38P, TLCD4, EDN3, TMEM164, RXRG, HEXIM1, HSD17B3, FAM47E, PNPLA7, ADRB2, SERGEF, XK, RGS11, TCEANC, WSCD2, PLEKHH1, MYEF2, HSPB8, TNNC1,
ZDHHC15, KCNA2, CADM2, MAOA, RETREG1, NTRK2, HSD17B8, ADHFE1, WNT11, SCARA5, DTNA, LIFR, RIC3, ROBO2, SUOX, ZNF311, AMIGO1, ENPP5, WHRN, AMY2B, ABCA10, CRY2, ZNF175, SPEF2, NOXA1,
SYDE2, GPD1L, EPHX2, PGAP3, ERMAP, PHYHD1, ZMYND12, MAMDC2, CAPN3, TSPYL1, EML5, THRB, SLC7A4, PRELP, TMT1A, CPO, TRIM55, MUC20P1, CTXND1, CRIP3, ZFP3, GLCCI1, ANKRD24, RMDN2, LONRF2,
CITED2, NPY1R, FMO4, MARF1, ACSF2, ZSCAN12, DUSP26, ADH1B, BMS1P3, CDKN1C, SPAG8, BEX1, KLHL26, ADRB1, CAT, GSE1, MIR1199, OCA2, FBXW4, SELENBP1, CLDN9, DYNLL2, CAB39L, ST6GALNAC1, VSTM2L,
MCCC1, MTARC2, CHRDL1, VXN, STOX1, OGA, RP11-96C23.11, VAMP8, ZNF528, LYRM9, LCN6, RP4-798A17.5, SLCO2A1, TRNP1, SLC44A4, CBX7, PTPRT, DIO3, ATOH8, ACACB, ALDH6A1, MST1L, OR7E47P, GFRA1, MANEAL,
FBLN5, ZNF415, PNMA8B, FXYD1, DOCK3, DGCR5, INMT, ADIRF, RGN, NAP1L2, ANGPTL1, CNTN3, MYOM2, ECT2L, ZKSCAN8P1, SPINK13, UMODL1, MFSD6, GABPB2, ANAPC16, CCDC28A, PLEKHA7, OR2A20P, TNRC6C, RP4-740C4.5,
CEP126, SCN7A, CAPS2, CTTNBP2, CLEC3B, NEXMIF, SESN1, MACROD2, ZNF204P, TMEM132C, TNNI2, FIGN, FOXP2, ZBTB4, ARHGAP12, WDR17, CCNDBP1, LGR4, ADGRG6, OR7E14P, GALNT16, MCOLN3, PI16, P2RX1, ADCY5,
NPY5R, ADAMTS17, PARD6B, IRX6, HLF, SNX19, GKAP1, ACBD4, CFAP91, IFNLR1, CFAP70, GSTM2, ZDHHC11B, ABAT, LCN10, ABCA8, NTN4, PRSS42P, CNTFR, P4HTM, RYR2, GGA2, CDC42EP4, ZBTB7C, BTC,
NMNAT3, SEMA3B, TFDP2, CATSPER2, ACADSB, TPPP, MTMR10, SLC22A5, IGSF10, ZSCAN26, CNKSR2, C1QTNF7, ZDHHC11, DOP1A, ECRG4, ASS1, BEX2, HSBP1L1, CKB, CLU, TMEM232, CYP4F25P, ZNF177, ALDH3A2, HFE,
DNAI3, VWA5A, PTPN20, DHX58, ALDH5A1, ADRA2C, OMA1, NMRK1, DHCR24, FYCO1, XKR6, GRIK4, TXNIP, ECHDC2, CNTN1, SLC25A27, TLR3, GREM2, MAP3K13, AOX1, SNHG28, PBX1, SAMD12, C1orf115, ANKEF1

Study: GSE163359
